sulfaquinoxaline-6090
Homo sapiens, Harmonizome dataset CMAP Signatures of Differentially Expressed Genes for Small Molecules

Set type: small molecule perturbation
Association: gene-small molecule associations by differential expression of gene following small molecule perturbation
Measurement: gene expression by microarray

Increased expression (99):
- ABCA12 (ATP binding cassette subfamily A member 12)
- ABCB9 (ATP binding cassette subfamily B member 9)
- ACAA2 (acetyl-CoA acyltransferase 2)
- ACTL8 (actin like 8)
- AHSP (alpha hemoglobin stabilizing protein)
- AOC3 (amine oxidase copper containing 3)
- ARHGAP26 (Rho GTPase activating protein 26)
- ARSD (arylsulfatase D)
- ATG10 (autophagy related 10)
- BATF3 (basic leucine zipper ATF-like transcription factor 3)
- BGN (biglycan)
- BMP1 (bone morphogenetic protein 1)
- BMP8A (bone morphogenetic protein 8a)
- BTC (betacellulin)
- CABP5 (calcium binding protein 5)
- CALML5 (calmodulin like 5)
- CD248 (CD248 molecule)
- CD79B (CD79b molecule)
- CEACAM3 (CEA cell adhesion molecule 3)
- CHRNE (cholinergic receptor nicotinic epsilon subunit)
- CHST5 (carbohydrate sulfotransferase 5)
- CNOT2 (CCR4-NOT transcription complex subunit 2)
- CPQ (carboxypeptidase Q)
- CXCR4 (C-X-C motif chemokine receptor 4)
- CYP2D6 (cytochrome P450 family 2 subfamily D member 6 (gene/pseudogene))
- DBT (dihydrolipoamide branched chain transacylase E2)
- DEFB4A (defensin beta 4A)
- DOP1B (DOP1 leucine zipper like protein B)
- DPF1 (double PHD fingers 1)
- EN1 (engrailed homeobox 1)
- EPN1 (epsin 1)
- EXOC6B (exocyst complex component 6B)
- FBLN1 (fibulin 1)
- FBXW10B (F-box and WD repeat domain containing 10B)
- FOXG1 (forkhead box G1)
- FUT6 (fucosyltransferase 6)
- FZD5 (frizzled class receptor 5)
- G6PC2 (glucose-6-phosphatase catalytic subunit 2)
- GALR2 (galanin receptor 2)
- GLP1R (glucagon like peptide 1 receptor)
- GNG7 (G protein subunit gamma 7)
- H1-4 (H1.4 linker histone, cluster member)
- H2BC3 (H2B clustered histone 3)
- HHAT (hedgehog acyltransferase)
- ICOSLG (inducible T cell costimulator ligand)
- IFIT1 (interferon induced protein with tetratricopeptide repeats 1)
- IGFBP3 (insulin like growth factor binding protein 3)
- IL11 (interleukin 11)
- ITGB3 (integrin subunit beta 3)
- KCNJ5 (potassium inwardly rectifying channel subfamily J member 5)
- KLK14 (kallikrein related peptidase 14)
- KRT9 (keratin 9)
- LPAR3 (lysophosphatidic acid receptor 3)
- LTB4R (leukotriene B4 receptor)
- MEAK7 (MTOR associated protein MEAK7)
- MMP11 (matrix metallopeptidase 11)
- MRPL41 (mitochondrial ribosomal protein L41)
- MVB12B (multivesicular body subunit 12B)
- PALM (paralemmin)
- PAX9 (paired box 9)
- PDK2 (pyruvate dehydrogenase kinase 2)
- PEG10 (paternally expressed 10)
- PPP5C (protein phosphatase 5 catalytic subunit)
- PVT1 (Pvt1 oncogene)
- RALGAPA1 (Ral GTPase activating protein catalytic subunit alpha 1)
- RBM19 (RNA binding motif protein 19)
- RPL10 (ribosomal protein L10)
- RYR1 (ryanodine receptor 1)
- SAMD9 (sterile alpha motif domain containing 9)
- SCGB2A2 (secretoglobin family 2A member 2)
- SERPINF1 (serpin family F member 1)
- SIGLEC1 (sialic acid binding Ig like lectin 1)
- SIPA1 (signal-induced proliferation-associated 1)
- SIRT5 (sirtuin 5)
- SLC12A4 (solute carrier family 12 member 4)
- SLC16A5 (solute carrier family 16 member 5)
- SLC30A3 (solute carrier family 30 member 3)
- SMIM14 (small integral membrane protein 14)
- SORT1 (sortilin 1)
- SPARCL1 (SPARC like 1)
- SPOCK2 (SPARC (osteonectin), cwcv and kazal like domains proteoglycan 2)
- SRCAP (Snf2 related CREBBP activator protein)
- SULT4A1 (sulfotransferase family 4A member 1)
- TACR1 (tachykinin receptor 1)
- TBC1D19 (TBC1 domain family member 19)
- TENM1 (teneurin transmembrane protein 1)
- TLE4 (TLE family member 4, transcriptional corepressor)
- TM4SF5 (transmembrane 4 L six family member 5)
- TNFRSF8 (TNF receptor superfamily member 8)
- TRA (T cell receptor alpha locus)
- TRIM10 (tripartite motif containing 10)
- TRPM3 (transient receptor potential cation channel subfamily M member 3)
- UBE2I (ubiquitin conjugating enzyme E2 I)
- WIPF1 (WAS/WASL interacting protein family member 1)
- WTAP (WT1 associated protein)
- YIPF2 (Yip1 domain family member 2)
- ZC3H7B (zinc finger CCCH-type containing 7B)
- ZNF154 (zinc finger protein 154)
- ZNF695 (zinc finger protein 695)

Decreased expression (99):
AMPH, APBB3, ARHGEF17, ARRB1, ATF3, B3GALT4, BCORL1, C1QTNF3, CACNA1H, CBR4, CFAP45, CGREF1, CHRM3, CHRNA6, COPZ2, CPA4, CRELD1, CRIP1, CRMP1, DNMT3A, DUSP9, EVA1B, FAABTP, FOXN2, FRMPD1,
FRS2, FUT1, GABRB2, GADD45G, H1-3, H2AC14, HERC3, HOXA4, HOXB2, HSPB6, IGFBP6, KIF13B, KIR2DS1, KRT24, LENEP, LIMS2, LINC03124, LOC202181, MAST3, MED31, NALF1, NCALD, NDE1, NECAB2, NKAIN1,
NMU, NTF3, NUDT18, P2RY4, PCDHB13, PDK4, PEX26, PLD2, PLEKHF1, PLEKHG6, PLEKHM2, POLR1F, PPP1R14D, PRR4, PTPRCAP, RAB40C, RPL10L, RRAGB, RSPH14, RUSC2, SENP7, SERPINE2, SLC35C1, SLC36A1, SLC37A1,
SLC3A1, SPRY2, STAB2, TAB1, TAF15, TGFBR3, TMEM120B, TMEM212, TMLHE, TNFSF9, TPST2, TSPYL2, UBXN6, USB1, WLS, XYLT1, ZCCHC24, ZFP37, ZNF276, ZNF34, ZNF35, ZNF606, ZNF747, ZSCAN2
